Gene set: CPC006 HT115 6H-purmorphamine-44.4
Species: Homo sapiens
Database: Enrichr library LINCS L1000 Chem Pert
Set type: genes differentially expressed after treatment with a drug or compound
Resource: https://clue.io/

Up-regulated or higher (97):
ABCC5, ACKR4, ADSL, AFM, AHR, AKAP13, AKR1C1, ALDH7A1, AMACR, AMDHD2, ANK2, ANKMY1, AOX1, APBA1, APEH, API5, AQP7, ARHGEF3, ASAP3, ASMTL, ATP2A3, BCS1L, BHLHE40, BICD2, BMP10,
BNC2, C1orf35, CA14, CACNA1I, CALM1, CARMIL1, CCDC15, CCL5, CCR9, CDV3, CEP97, CGGBP1, CLDN15, COMMD8, CPNE6, CSK, CTRB2, DDX19A, DRAM1, EHMT1, EPOR, ERAP1, GCAT, GNAT1, GPER1,
GRN, HDC, HLF, HUNK, HUS1, IARS2, IDH3A, ILK, IPO9, ITGA4, IVD, JPT2, KRT31, LAMC3, LGALS8, MEAK7, MOG, MTCL1, NPAS2, NPR2, NPRL3, P2RY13, P2RY14, P2RY2, PEX1,
PGAM1, PRKG1, PRPF18, RAC2, RAD50, RBCK1, SERPINA6, SH3BP5, SOS2, SYT1, SYT11, TAF1A, TAF6, TBC1D13, TCERG1, TFEB, THAP1, TLE6, TM9SF1, WDR7, XPNPEP2, ZKSCAN5

Down-regulated or lower (56):
- ABCF3 (ATP binding cassette subfamily F member 3)
- ADAM18 (ADAM metallopeptidase domain 18)
- ADRA1A (adrenoceptor alpha 1A)
- ADRB3 (adrenoceptor beta 3)
- AK2 (adenylate kinase 2)
- ALDH3B1 (aldehyde dehydrogenase 3 family member B1)
- ARHGAP33 (Rho GTPase activating protein 33)
- ASPM (assembly factor for spindle microtubules)
- ATF7IP (activating transcription factor 7 interacting protein)
- BET1 (Bet1 golgi vesicular membrane trafficking protein)
- C3orf18 (chromosome 3 open reading frame 18)
- CBFA2T2 (CBFA2/RUNX1 partner transcriptional co-repressor 2)
- CIB2 (calcium and integrin binding family member 2)
- CLN5 (CLN5 lysosomal BMP synthase)
- CLPX (caseinolytic mitochondrial matrix peptidase chaperone subunit X)
- CRYGC (crystallin gamma C)
- CTDP1 (CTD phosphatase 1)
- CTDSP1 (CTD small phosphatase 1)
- DCAF8 (DDB1 and CUL4 associated factor 8)
- ELAVL4 (ELAV like RNA binding protein 4)
- EP400 (E1A binding protein p400)
- EPCIP (exosomal polycystin 1 interacting protein)
- EPS15 (epidermal growth factor receptor pathway substrate 15)
- EYA2 (EYA transcriptional coactivator and phosphatase 2)
- FAH (fumarylacetoacetate hydrolase)
- FEV (FEV transcription factor, ETS family member)
- GFAP (glial fibrillary acidic protein)
- GLO1 (glyoxalase I)
- GORASP2 (golgi reassembly stacking protein 2)
- GRK4 (G protein-coupled receptor kinase 4)
- HBB (hemoglobin subunit beta)
- HFE (homeostatic iron regulator)
- IL16 (interleukin 16)
- INE1 (inactivation escape 1)
- KIF1B (kinesin family member 1B)
- LCN2 (lipocalin 2)
- LHX1 (LIM homeobox 1)
- LIG3 (DNA ligase 3)
- LINC00115 (long independently transcribed non-coding RNA 115)
- NAXD (NAD(P)HX dehydratase)
- NCK2 (NCK adaptor protein 2)
- NOTCH1 (notch receptor 1)
- NRF1 (nuclear respiratory factor 1)
- NUCB1 (nucleobindin 1)
- PHKA1 (phosphorylase kinase regulatory subunit alpha 1)
- PMVK (phosphomevalonate kinase)
- PTK2B (protein tyrosine kinase 2 beta)
- RASGRP2 (RAS guanyl releasing protein 2)
- RETREG2 (reticulophagy regulator family member 2)
- TP53BP1 (tumor protein p53 binding protein 1)
- USP14 (ubiquitin specific peptidase 14)
- UTP25 (UTP25 small subunit processome component)
- ZNF839 (zinc finger protein 839)
- ZNHIT1 (zinc finger HIT-type containing 1)
- ZPBP (zona pellucida binding protein)
- ZSCAN16 (zinc finger and SCAN domain containing 16)
